TPMT
Homo sapiens, Harmonizome dataset LINCS L1000 CMAP CRISPR Knockout Consensus Signatures

thiopurine S-methyltransferase. This gene encodes the enzyme that metabolizes thiopurine drugs via S-adenosyl-L-methionine as the S-methyl donor and S-adenosyl-L-homocysteine as a byproduct. Thiopurine drugs such as 6-mercaptopurine are used as chemotherapeutic agents. Genetic polymorphisms that affect this enzymatic activity are correlated with variations in sensitivity and toxicity to such drugs within individuals, causing thiopurine S-methyltransferase deficiency. Related pseudogenes have been identified on chromosomes 3, 18 and X. [provided by RefSeq, Aug 2014] (NCBI Entrez Gene Database, 7172)

Link: https://ncbi.nlm.nih.gov/gene/7172
Set type: gene perturbation
Association: gene-gene associations by differential expression of gene A following perturbation of gene B
Measurement: gene expression by L1000 assay

Increased expression (250):
ZNF395, ADM, AQP3, FGFR3, SIRT3, MXRA7, LCP1, HTRA1, XIC, CXCL14, GAPDH, PLS3, S100A2, SLPI, GAL, TUBB6, XPO7, DSP, CLIC3, ABLIM1, AUTS2, CDH1, AEBP1, ABHD6, DLK1,
PLK1, HEY1, GNAS, PEG10, NOTCH1, CDA, ID4, S100A10, KRT5, FABP7, RTN2, LGALS1, MKNK2, RHOBTB3, SDC1, CLC, DACT1, EXPH5, COL4A3, PHLDA1, SPRR1B, SNAI2, TYRP1, CLCA2, CALR,
BGN, PRMT1, PBX3, LIMCH1, SOWAHC, TUBB4B, PPL, IMPA2, MTARC1, FGFBP1, NTRK2, LIG1, SCNN1A, PTPRZ1, TIMP3, TPD52L2, ACTA1, GGH, CELSR1, SERPINB5, CGA, PDLIM2, OLR1, ANXA6, SLC16A1,
ID1, PLEKHA1, HOPX, NAP1L4, CRK, SNX1, KAZN, H1-0, EPS8L2, ELN, MPZL2, DIO2, TRIM14, SORBS3, EIF2S3, UBE2G2, NOTCH3, GLTP, PLIN3, DNMT3B, CRABP2, CPNE1, TTN, TNS1, GSTP1,
PTPN13, PCYOX1, SLC18A1, NELL1, ADARB1, PDCD4, KRT18, MAP7, DPYSL3, CTSV, GANAB, LYN, RBM34, NAV2, GARRE1, DOCK9, PTCH1, P3H2, SERPINB1, KRT1, HIP1, MYLK, ALDH7A1, ADD3, NR3C1,
RASSF1, MALL, F2R, DHFR, NES, LAMB1, MARCKS, HSPA5, CDKN1B, MFAP3L, SERPINE2, SPARC, PGD, TACSTD2, POLR2L, HMGCR, CTDSPL, PALLD, LRP4, KRT6A, POU5F1B, FARSA, COL17A1, TNNC1, CA12,
DSG1, MXI1, EPB41L4B, SLC35E2B, IGSF3, GPI, SLC7A5, PGAP2, PCOLCE2, ZNF750, MSX1, DTX4, DIS3, MAP2K6, PDZD2, UAP1L1, COL9A3, HMGB1, BSG, KLK10, FST, PPP1R13B, CNBP, SNX7, NUSAP1,
GSTA1, SLC6A8, GOLGA8A, COBLL1, TCEA1, FRZB, GUSBP3, CXCL12, CHKB, PPM1H, KLF9, MOCS2, SCNN1B, RB1, OBSL1, COL7A1, LARS1, SHLD2, DENND2B, PITX1, SCAND1, SLC25A37, GPX1, NSDHL, SYNE2,
JAKMIP2, AP2A2, STK17A, MGLL, BBOX1, GPX3, ESD, NR2F2, RBPMS, PRDX2, BEX3, ABCA1, KRT14, EML4, LYPLA1, MRPL23, AHCY, GATAD2A, TNNI2, JADE1, NANOG, THBS4, RAB11FIP1, SCEL, CHI3L2,
ARSL, PLIN2, SLC47A1, TGFB1, HRAS, RSL1D1, KIF20A, SORD, GABRE, CD44, MS4A3, CKAP2, UQCRC1, PRKX, SF3A3, GPC1, BPHL, TFAP2C, H2AZ2, BAX, RRM1, ATXN1, QPRT, CTSZ, AKAP8L

Decreased expression (250):
TFF1, SNAP25, RPS4Y1, MLPH, RARRES1, GALC, SYT1, EVI2A, UCP2, AIM2, MS4A6A, EGR3, SLC1A1, PRKAR2B, SELENOP, EIF1AY, TNFSF10, CLGN, CD86, ADIRF, TSPAN8, NEFH, CD38, CXCL11, RGS2,
LXN, ENPP2, IFI44, MDK, APOD, IFI44L, COLEC12, LY96, IFI6, KRT19, FABP6, SULT1C2, IFI27, MYRF, KDM5D, TNFRSF21, FAM171A1, KYNU, CMAHP, FOSB, AKR1C3, PANK2, PCNA, PTGER4, ITGA4,
CEP15, CCK, SH3BGRL, BMP7, CST3, UCHL1, RNASE1, MS4A4A, BTG2, ATF3, CYBB, STEAP1, ADAMTS1, MX2, ALOX5, WT1, SLC38A1, LDOC1, CASP10, LY86, MCTP1, FUT8, ATF5, FGL2, OAS2,
UBE2J1, MAGED1, UBQLN2, ACSL4, AGR2, DDX3Y, CLU, GOLT1B, CFB, MGP, DRC9, CADPS2, MT1G, FIS1, DHRS2, PTBP2, IDO1, GIMAP6, CTSE, APOL1, HSPA1A, LPAR6, HSPA6, TFF2, BIK,
RHOB, PLCB1, SV2B, IRS1, PCP4, SRGN, NPY, MAGEH1, CHRDL1, SLC38A2, ENPP4, CXCL10, AZGP1, DDRGK1, NSFL1C, HOXB2, INSM1, POSTN, FMOD, TRIM22, CHAC1, TFF3, GMPR, SST, SCGB1D2,
GASK1B, IL1R1, LIF, ZSCAN18, SCPEP1, CSNK2A1, FKBP1B, TNFAIP8, MBNL2, TMSB15A, IL1B, MT1E, MLF1, CXCR4, ADAM10, PPP3CA, RTN1, SERPINA5, AMDHD2, GATA6, CARTPT, CLEC2B, C2CD2, TMPRSS4, EGFL6,
BAZ2B, ST18, SLC44A4, NQO1, EPS15, REG1A, IKZF1, HPRT1, SCGB2A2, VNN1, IPO13, MX1, GBP1, XAF1, TSPYL5, SNHG32, CCL20, ISG20, CXCL8, HLA-DQA1, RAMP1, TM4SF1, CX3CR1, GSDMB, PRKCB,
TMC5, HLA-DMB, GPR137B, LGALS8, MSMB, LGR5, CDK17, IL15RA, HLA-DPA1, CHI3L1, PTPRN2, CYTIP, CHGB, CDKN2A, COL1A2, GRIA2, CCN2, TMEM230, TSPAN7, CYFIP2, ABCF1, TBC1D9, CNPY3, PMAIP1, TNFSF4,
QDPR, TOX3, CPB1, NT5E, LGALS3BP, BATF, C1orf54, ELF4, IFI16, CD46, DNAJC12, GIMAP4, GALNT7, BEX4, ALCAM, GOLM1, VSNL1, STK26, GPNMB, CYBC1, TMEM14B, AGA, ST6GALNAC2, MMP12, ERBB4,
CPVL, MAN1A1, ITGAM, BTF3P11, OGFOD3, SLC12A7, CDS2, DGLUCY, ITPK1, FOXA1, YTHDF1, TIAM1, GLCE, TGM2, SLC14A1, FBXL5, ASNS, HSPH1, NCDN, EGR1, ALDH1A2, JAK2, PDLIM4, APOBEC3G, NR4A1
